Set: CHAT
Species: Homo sapiens
Database: Enrichr library LINCS L1000 CRISPR KO Consensus Sigs
Set type: genes differentially expressed after knockdown, knockout, mutation or overexpression of the named gene
Resource: https://maayanlab.cloud/sigcom-lincs/#/Download

Up-regulated or higher (243):
ABHD17A, ABHD6, ACADM, ACTA1, ACTN2, ACYP2, AGT, AIF1, ALOX5AP, AMDHD2, AP1AR, ARHGAP29, ARMCX6, ARPP19, ATP5F1C, ATP6V0E2, ATXN1, AURKB, AUTS2, BBOX1, BEX1, BGN, BIRC5, BPHL, BSPRY,
C1QBP, CA12, CA2, CADM1, CALML5, CAMK2N1, CAMP, CAPN3, CCNA2, CCNB1IP1, CCNC, CD164, CD52, CD9, CDC42, CDK18, CHI3L1, CHI3L2, CKM, CKS2, CLC, CLDN3, CLEC11A, COL3A1, COL6A2,
COMMD8, COPS4, COX5A, COX7A1, COXFA4L2, CPVL, CRIP1, CRIPT, CRNKL1, CRY1, CRYAB, CSRP3, CSTA, DCK, DEGS1, DGKZ, DHFR, DLK1, DMAC2L, DSCC1, DSP, EEF1E1, EFHD1, ENC1, ENOPH1,
EVI2A, F2R, F2RL1, FABP7, FADS2, FAM107A, FAM162A, FCER1A, FLG, FOXG1, FST, GAMT, GAS2L1, GFAP, GINS1, GLB1L, GMFB, GMFG, GOLGA7, GPR37, GTPBP8, HILPDA, HOPX, HPF1, HS2ST1,
ICA1, IDI1, IMPA2, ITGAE, KAZN, KLHL24, KLHL41, KRT14, LGALS2, LIMCH1, LST1, LTF, LYZ, MAD2L1, MAG, MAP7, MAPK6, MAPKAPK5, MAPT, MB, MEF2C, MGAM, MKKS, MLF1, MMP9,
MOCS2, MPC2, MRPL13, MRPS35, MRS2, MSMO1, MYBPC1, MYH2, MYL1, MYL2, MYOT, MYOZ2, NCALD, NDUFB5, NDUFB6, NEBL, NFKBIE, NRN1, NSA2, NSL1, NVL, NXT1, PADI2, PAX6, PCNA,
PDLIM3, PDLIM5, PEG10, PHYH, PIK3CB, PIP, PJA2, PKM, PLEKHB1, PLGRKT, PNMA2, POLE2, POLE3, PPFIA4, PRDX3, PRG2, PRUNE2, PSRC1, PTPRCAP, PTX3, QRSL1, RAD23B, RASGRP1, RASSF2, RBBP8,
RCN2, RELB, RFTN1, RGS1, RGS10, RIPK4, RMI1, RNASE6, RPA3, RRAGD, RUBCNL, RXYLT1, S100A2, S100A8, SCG2, SCGB2A2, SDHAF3, SERPINI1, SET, SH3BGR, SHTN1, SIRT5, SLC16A6, SLC2A3, SLC38A1,
SLC5A6, SLC6A8, SLN, SMCO4, SNRPB, SNRPG, SNX3, SNX7, SOX9, SPARC, SPIB, SPINK2, TACSTD2, TCEAL9, TCF4, TDP2, TEX30, THBS2, TICAM1, TMEM106C, TMEM14A, TMEM38B, TMEM45A, TNFAIP3, TNNC2,
TNNI1, TNNI2, TPD52, TPM4, TTN, TUBA1A, TUBB2A, TYRP1, UAP1, UBE2N, UQCRFS1, VPS72, WASF1, WASHC3, YEATS4, ZBTB18, ZNF189, ZNF91

Down-regulated or lower (246):
CASP10, PFKFB3, MDK, ASS1, DDX3Y, ATP10B, ALDH1A1, AQP1, ST6GAL1, FABP4, ITGA6, TCIM, TNFRSF10B, EIF5A, IRS2, CXCL2, IRS1, GC, NLGN4X, PLAC8, RND3, CPM, RAPGEF2, DUOX2, PDGFD,
TMBIM1, IFITM1, JAK1, CDKN1A, TM4SF1, KAT2B, SLC7A1, LAMP3, SAT1, FGFR1, GDF15, KDM5D, MT1M, PLXNB2, PNMA1, CXCL6, ABCG2, ALDH1A2, ADI1, APLP2, HERC6, OAS3, LAMC2, EIF5B, ID1,
BASP1, SVEP1, MT1HL1, SLC6A14, IFI27, HMOX1, LGALS3BP, CEACAM5, NOTCH2, LPAR6, AHNAK, LEPROT, CEBPB, IFI44, GPX2, DHRS9, BMP2, TPBG, ANXA1, CHAC1, SERPINB6, TGM2, NPY1R, CSGALNACT1, HSD17B6,
NID1, FIS1, OASL, XK, ABCA8, CFI, PIEZO1, GBP2, CDK5RAP3, MT1H, KLK10, WNK1, IFI44L, LMNA, PID1, CDC42EP3, FOSL2, IGFBP6, TSPAN7, SELENBP1, TLR4, SASH1, TFPI, IFIT1, APOL1,
CEACAM7, IGF1, OLFML3, CNOT4, AGTR1, ZNF589, MGLL, PARP12, IFI16, STX4, LRP4, TRIM22, FBLN1, IFI6, MECOM, LAMA4, ITPR3, CH25H, BTG2, VGLL4, NT5E, ALDOB, CYP1B1, COL14A1, MUC4,
SMAD3, C3, STMN2, KYNU, IGF1R, BRD8, CAV1, CYP4B1, CDCA4, PCSK5, GPR87, OLFM4, GLT8D2, C4BPA, THSD7A, MX2, MMP10, EGR1, SMTN, TENT5A, CHP1, DUSP5, CD38, SETBP1, SPTBN1,
MET, CDK5R1, NR4A2, RHOBTB3, TFPI2, GPRC5A, TIMP4, FAM222B, AKR1C1, MX1, AKR1C2, SLIT2, MT1E, SLC7A5, LPIN1, EPHB2, MCOLN1, TMEM35A, RREB1, RPS4Y1, VSNL1, ADH1B, TGFBI, RSAD2, UBE2H,
SSPN, BTG1, CHRDL1, GPRASP1, MAP4K3, AKR1B10, XAF1, STOM, GPA33, RASA4, FAXDC2, AKR1C3, IFIT3, XPO7, SNTB2, ADIRF, C1S, CAV2, WDR13, UPF3B, AKAP12, ITIH5, CFH, IFI35, MT1G,
SLC30A1, MKRN1, HSPA1A, CXCL1, TMPRSS2, NEFH, GRIA2, OGN, PLAT, SERPINB4, GPX3, NR2F2, CDIPT, SIK1, SRC, FOXO1, OAS2, GABRP, CFB, EXOC7, KLK11, PSAT1, PRDX4, VCL, AOC1,
SCGB1A1, BST2, CTSE, OAS1, MCAM, VEGFC, RAP2B, EGR3, ROBO1, FOSB, SNAP25, LAMA3, DNAJC2, EIF1AY, ISG15, LAP3, STAT6, OSR2, SEC14L1, LRP10, STK17A
